Organism: Homo sapiens
Source: Harmonizome dataset LINCS L1000 CMAP CRISPR Knockout Consensus Signatures
Set type: gene perturbation
Association: gene-gene associations by differential expression of gene A following perturbation of gene B
Measurement: gene expression by L1000 assay

Increased expression (250):
RPS4Y1, CHI3L1, CXCL12, DPYSL3, TNC, SORL1, SSBP2, PBX1, USP7, KIF20A, NUCKS1, HOPX, SLC5A6, MOXD1, XPO7, DHFR, GNAS, LRIG1, BRCA1, PRDX2, TLCD3A, CDC20, ICMT, GPM6A, C7,
PCSK1, MYH11, FABP7, CDH3, SOX11, LMNB1, PSIP1, OIP5, SFRP1, DACH1, BCLAF1, GPM6B, LEPR, RAPSN, HNRNPA3, NRN1, PRKD3, BIRC5, IL13RA2, LMO3, CCNF, HADHA, NANOG, CBR3, THYN1,
TYRP1, UNG, C1R, KIF15, ENO2, NEBL, MCUB, CPVL, RRM1, CEBPA, ZNF589, TMEM255A, NLGN4X, ZDHHC6, STEAP3, DPYD, GINS2, PTCH1, PKIA, IDH2, B3GNT1, PTPRZ1, ASF1B, DLGAP5, KANK2,
NCAPD3, AUTS2, HSD17B6, PASK, SRGN, HPF1, GAS1, NES, HELLS, CADPS2, NEK2, SPARC, CDC42EP3, FIS1, ANP32E, MPPED2, NR2F1, LIG1, PRUNE2, SUCLG2, PRKCA, SNRPA, SPCS3, GRIA2, IFRD2,
AMD1, MGP, POLE2, HPGD, MTHFD1, DHRS3, NTS, HMGB3, TMSB15A, PCP4, BCL11B, COL4A3, MCM6, FBP1, NFASC, ELOVL6, TGM2, PUF60, PLN, KIF11, CCDC47, ZNF274, HMGB1, GINS1, FANCL,
BCL11A, FOXM1, PRKDC, PTP4A2, SELL, MELK, RNASEH2A, IGFBP5, RNASE2, SLC37A4, FADS1, ECHDC2, TMX1, NCAPG2, ACP6, GSTA4, PDIA3, HMGB2, ID4, SNRPD1, NPM3, ANOS1, CENPF, FKTN, ADAT1,
PRIM1, RPS6KA1, CTPS1, RNF130, TMEM109, KIFC1, NPTX2, CNR1, CYP4F3, STON1, NEIL3, TMX4, AKAP8, MAP7, LAPTM5, NUDT11, EPHB2, SV2A, JADE1, BCL2, FAR2, PPA2, KIF4A, LMNB2, ATP8A1,
NUSAP1, FANCI, TOP2A, TNFSF13B, RAD23B, DAG1, MSLN, PLAT, ZW10, JADE2, TRMT5, CDC25B, SUB1, ANP32B, TMEM204, KDM5D, H2AX, HMMR, GSPT2, ANGEL2, PTTG1, PLSCR4, SFTPA2, NME4, OLFM4,
MYBL2, GAP43, NT5DC2, HYOU1, DDR2, BMPR1A, SMC1A, KLHL23, CTSK, PACSIN3, APPL1, ANXA6, HMBS, FBXO21, DNASE1L3, TFDP1, DIRAS3, CCNA2, CHAF1A, HNRNPR, CYP1A2, APOC1, ALCAM, SCNN1A, SUV39H1,
DCHS1, LIMCH1, CDH2, KIF18B, MPO, USP1, RMI1, SLIT2, ADGRL3, TPX2, ESR1, GNA14, MAP3K5, PBX3, LBR, ACOX2, OLFM1, HNRNPH1, COQ2, ALDOC, WEE1, NCAPH, TACC3, SALL2, SKP2

Decreased expression (250):
SERPINB2, IFI27, HSPA1A, KRT14, HSPA6, KRT17, HMOX1, IFI6, CDKN1A, PEG10, H2BC12, XIC, H2BC5, TNFSF10, TACSTD2, IL1RN, H1-2, H2AC6, ISG15, SNAI2, KRT5, GADD45A, COL15A1, HSPA2, CXCL8,
MT1E, DDIT3, KRT19, CA2, AMDHD2, GCNT3, RELB, DNAJB2, SULT1C2, TM4SF1, AKR1C3, ADM, CRYAB, PLK2, DUSP5, PPP1R15A, DKK1, GPRC5A, DSP, F2RL1, SAT1, ATF3, TUBB2A, KLK11, ASNS,
CCNG2, STC2, NEU1, BTG1, BIK, MYRF, MT1G, IFIT3, AKR1C2, IFIT1, CHST15, PLAAT3, MX1, SDC4, SGK1, JAG1, DEFB1, CHAC1, IRF7, MVP, KLK10, CKM, BAMBI, ARMCX3, IL1R2,
TUFT1, ATP6V1E1, MAP1LC3B, SLC3A2, KLF6, KRT23, TIPARP, AKR1C1, PRSS23, EGFL6, JUP, RCBTB2, IER5, GSTM3, RRAD, UPP1, MYC, RALA, GJA1, LGALS2, GABRP, PMAIP1, PRAME, RTP4, NPC1,
FABP4, AKAP9, POSTN, EMP1, APOD, MYO1B, VTCN1, COL5A1, SFN, SH3GLB1, BASP1, SAMD9, MT1X, KRT16, GLA, STX3, CXCL10, CLEC2B, CITED2, ADAM10, SERPINI1, KLK5, MSMB, SPATS2L, CNTN1,
CYP1A1, SPATA20, THBS1, BIRC3, ALOX5, ETNK1, ISG20, POLDIP2, COG7, TNNT1, IGF2BP3, MIR22HG, FEM1C, GATA6, INHBB, KRT6A, SERPINH1, GRN, G0S2, PARP12, SST, CFD, MYOF, EVI2A, LPAR6,
CCL20, ACTA1, SPAG9, CLEC3B, S100A2, OASL, CXCL13, ANXA4, KLHL24, EGR1, SLC7A11, SCGB2A1, CD36, CSTA, GALC, CXCL11, PYCARD, JUNB, H2BC9, ARMCX6, AMOTL2, GAB2, PERP, INPP4B, NEAT1,
EDN1, WSB1, DUSP14, ANXA3, SERPINA5, MT1HL1, ITGAM, VNN1, ANKRD12, TNFRSF12A, FN1, COL5A2, GLRX, HK2, SERPINB1, HSPH1, ADIPOQ, LGALS3, WASL, RNASE1, PTP4A1, BMP4, DNAJB1, CRCT1, IFIT2,
FSCN1, TMEM140, FTH1, ATP6V1C1, MAFB, S100A11, ALDH1A1, FXYD3, DNAJA3, CCN3, WFDC2, TGFA, PSEN1, SYNE3, CLDN7, PRR4, RAB11FIP1, CD40, CXCL2, TTN, AHNAK, MMP11, VEGFA, CAMK2N1, MUC5AC,
MT1H, CSTB, PLIN2, MX2, ARHGAP29, RBM47, IGF1R, ATP6V1A, CTSA, TCL1A, QDPR, LGALS4, IL1B, TIMM22, TSPAN1, IGF2R, CDK7, CA12, EFNA1, NCF2, STATH, FHL2, CPM, TYMP, MT1F

Gene set: SPTLC2
serine palmitoyltransferase, long chain base subunit 2. This gene encodes a long chain base subunit of serine palmitoyltransferase. Serine palmitoyltransferase, which consists of two different subunits, is the key enzyme in sphingolipid biosynthesis. It catalyzes the pyridoxal-5-prime-phosphate-dependent condensation of L-serine and palmitoyl-CoA to 3-oxosphinganine. Mutations in this gene were identified in patients with hereditary sensory neuropathy type I. [provided by RefSeq, Mar 2011] (NCBI Entrez Gene Database, 9517)
Link: https://ncbi.nlm.nih.gov/gene/9517
